RDR-01440SC
Homo sapiens, Enrichr library LINCS L1000 Chem Pert Consensus Sigs

Set type: genes differentially expressed after treatment with a drug or compound
Resource: https://maayanlab.cloud/sigcom-lincs/#/Download

Up-regulated or higher (244):
FOXJ3, AP2M1, STUB1, MATN2, CD1B, CES3, TOR3A, MSX1, FAM13A, PBK, ARL6IP1, RRS1, UCHL1, MICAL2, E2F2, PPCDC, RTP4, FBXL12, MBNL1, CENPN, HSPB8, RAPGEF2, EXOSC4, UBE2C, DDX3Y,
ARHGAP19, SHLD2, CASP7, CD302, TSPYL5, NPY1R, NUDT11, DDRGK1, AMPH, NAT1, FGF13, EFNB2, DCTN6, ARMCX6, GEM, WWP2, LAPTM4B, SHCBP1, ADORA3, DTYMK, TCN1, GPR183, DNAJB6, CTSO, KLK11,
NPTX2, ADGRL4, LPAR1, GNG11, GALC, HOXB7, CCNF, COL5A2, CIT, MX1, EPS8, PLVAP, NKX2-1, YTHDF1, MCM5, CHAC1, HOXC6, MAGEA10, SLC27A3, PRUNE2, FAM149A, TENT5A, TFPI2, PTN, ENPP4,
FABP5, LSG1, PRDX4, SPATA20, EIF1AY, UBL5, NELL2, CLCA1, HSP90AA1, CD1E, POLR2F, GRWD1, SIAH2, PLEKHA5, KDM5D, ACOT7, NME4, ADSL, ADAMTS1, XPNPEP1, WDTC1, STC2, RNASE1, HOXC4, LRRFIP1,
SYT1, SPINK5, PLCB1, HERC6, FIS1, PITRM1, NETO2, IFI27, PLPP1, MNS1, MDK, FKBP11, ARHGEF40, PTCD1, ADIRF, TLR4, CD320, HSPA2, CNPY3, PSMD2, SLC47A1, CXCL5, CD4, SLC6A8, PPP2R5E,
AKTIP, NEO1, DNPEP, CRYM, MAGEA4, LMNA, IKZF1, XPO7, COL21A1, CAV1, QPCT, PMM1, GMNN, DDX43, SLC75A1, ENPEP, SUV39H1, PLEKHM1, ABHD4, CCN3, WIPI2, CYBC1, FASTKD5, PLCE1, DLC1,
ISG15, KLK13, POLE2, PWP1, PTEN, METRN, LPCAT1, NAP1L3, GPM6B, KIAA0753, RUSC1, NUP153, JCHAIN, DAAM2, LDB2, NUDT1, NUP85, CAP2, DOLPP1, UBQLN2, HMGB3, PAPSS2, ITGA8, PAMR1, ECHDC2,
ELP5, NSFL1C, BSCL2, CTBP2, RPS4Y1, GALNT11, GUCY1A1, REG1A, NDRG4, ZNF365, SLC35F2, BMP2, DAXX, EHHADH, TNFRSF17, SNRNP25, CD1A, DPY19L1, ICAM2, SCUBE2, CXCL12, CCNB2, NMB, UBB, CYP4B1,
PON2, KRAS, CDC20, SPOCK1, SELENOW, PADI1, ZSCAN18, JPT1, FAM111A, FRZB, MCOLN1, NID1, ID4, DPH2, CBX1, FTSJ3, MAGEB2, ADGRF5, UNG, SRC, MUC2, RETREG1, SPRR3, HCLS1, NUCKS1,
NVL, PXMP2, FBXL5, CDKN1B, NAP1L2, CHMP1A, FAM171A1, LMCD1, PPIF, ABCC3, CXCL14, DIDO1, PARM1, BYSL, HOMER2, RANBP9, MRPS2, TFF1, GNA14

Down-regulated or lower (248):
CAMP, CHGB, FBXO21, PKP2, LIPG, C7, ARF4, STAR, PDIA6, CANX, DEFA4, OLR1, SMAD7, ELOVL5, UXT, TGFBR2, MSMO1, MAB21L2, PRG2, ST6GAL1, NUPR1, CDKN1A, IL1RN, LBH, TNNT1,
PTP4A3, L1CAM, ORM1, MAPKAPK3, LRIF1, CRYBG1, SGK1, CSTA, TRIB2, SMARCD3, GSTM3, ZEB1, RALGDS, LDLR, MMP12, PAX5, SOX11, SLC38A1, PPL, CAMK2N1, JUNB, PTGIS, OSBPL10, PERP, CD52,
TACSTD2, F3, S100A2, PPA1, SAT1, CCNI, CDK6, DLK1, CAPG, FABP1, NEFH, KRT18, FZD10, SERPINE2, IFI30, UBE3C, SUSD6, CDKN1C, MB, DNTTIP2, RUBCNL, DKK2, SERPINA1, SOD2, IL32,
CDK14, GALNT6, PLEKHF2, TRIM29, FXYD5, GPSM2, RGS10, MYB, DBI, UBE3B, ISLR, COLEC11, AMPD3, GADD45B, DCN, LTF, MS4A3, ANXA3, ZNF586, AZGP1, CGA, ITGA6, TNFSF10, GLRX, EHF,
HERPUD1, G0S2, C3, COX5B, IFI16, IER5, KRT17, GNAS, CHIT1, DSP, TXNDC9, SCARB2, EIF2S3, MT2A, GCH1, CLEC2B, CHN2, GPC3, MT1G, S100A9, CCL20, KRT15, MMP7, TTN, SERPINF1,
CAT, CFB, IDI1, PLIN2, MT1HL1, EPB41L4B, EGF, DTX4, S100P, ANKRD10, RPRD1A, RTN2, LDB3, GDF15, LRIG1, TCF21, CDC42EP3, ACSL3, MYBPC1, TCL1A, PHLDA2, KRT19, KCTD12, SINHCAF, BASP1,
CEACAM1, MYH11, CPD, TMEM123, TNNI2, IFITM3, CASP2, TIMM9, MMP9, IFITM1, PPP1R15A, MT1H, CYP4F3, DNAJC3, SLPI, ACOX2, KYAT3, LITAF, KCNN4, INSM1, SORD, SMC1A, ACSL1, SCNN1A, SELENOP,
FXYD3, RBP4, LUM, PEG10, LAP3, MDM4, MT1X, TRIM16, HK2, EIF5A, GAS1, DUSP6, AK4, FRY, CILP, IER2, SCGB2A2, LEF1, SSR3, CCDC88A, PEG3, ZFPM2, APOA1, TLE1, ARG2,
FHOD3, GALNT3, WASF1, INSIG1, ZBED2, SH3BP4, KRT23, S100A8, MT1E, ALOX5AP, NDUFS7, LCN2, CXCL9, EPYC, ALB, HS2ST1, IRS2, CEP57, HP, CHI3L1, SRD5A1, CKM, MKNK2, TGM2, SERPINB5,
SEMA3C, NR1H2, PDIA3, YME1L1, FMOD, ROBO1, IFRD1, TPD52, TNFAIP2, ABLIM1, VASH1, ZKSCAN1, SCGB2A1, BCL2A1, DPYSL3, IRF8, FGFBP1, WASL, KRT7, TM4SF1, JUP, PLAC8, EPS8L2
